Gene set: 5-METHYLCHRYSENE
Species: Homo sapiens
Database: Harmonizome dataset LINCS L1000 CMAP Chemical Perturbation Consensus Signatures
Description: A carbopolycyclic compound that has formula C19H14. (Chemical Entities of Biological Interest Ontology, CHEBI_82342)
Set type: small molecule perturbation
Association: gene-small molecule associations by differential expression of gene following small molecule perturbation
Measurement: gene expression by L1000 assay

Increased expression (2):
SNAP25, NOS3

Decreased expression (1):
YME1L1
